GSE164494 0 V 2 ANGIOTENSIN II MOUSE
Mus musculus, Enrichr library RummaGEO DrugPerturbations 2025

Study: GSE164494
Set type: genes differentially expressed after treatment with a drug or compound
Resource: https://rummageo.com/

Up-regulated or higher (195):
Aff4, Ahr, Aida, Akap9, Alg10, Alkbh8, Amer1, Ammecr1, Ankib1, Ap1ar, Ap1g1, Appbp2, Appl1, Arcn1, Arhgap31, Arhgef37, Arih1, Arl5a, Armc8, Atf6, Atp13a3, Azin1, Bend3, Cacfd1, Cacul1,
Capza2, Ccdc50, Ccdc6, Cd164, Cdc73, Cggbp1, Chm, Clcn3, Cln5, Cltc, Cmklr1, Cpeb2, Crybg3, Ctps1, Cul1, Cul3, Dennd4c, Dgke, Dhx36, Dipk2b, Dnaja2, Dnajc10, Dnajc5, Edem3, Eea1,
Efcab14, Eif4g2, Epg5, Ergic2, Ero1a, Exoc5, Fam168a, Fam91a1, Fam98a, Fam98b, Fan1, Fgd5, Fhip2b, Fmr1, G3bp2, Gas2l3, Gbf1, Gcc2, Gdap2, Golga3, Gpm6b, Gpr155, Gtf3c4, Haus2, Heatr3,
Heatr5a, Hecw2, Hook3, Hspa13, Ikzf5, Inf2, Inpp1, Ipo11, Ipo7, Ipo8, Ireb2, Jade1, Klf10, Kpna4, Kras, Larp4b, Lpgat1, Lrrc8b, Magt1, Man1a2, Manea, Map3k7, Mapk1, Mapk6, Mecp2,
Mia3, Mindy2, Ms4a4a, Mtpn, Myo5a, Myo9a, Naa25, Nab1, Nek7, Nemf, Nkap, Nucks1, Otud7b, Oxr1, Pacs2, Pdcd6ip, Pdpk1, Pdzd8, Pggt1b, Pi4k2a, Pigk, Pik3c2a, Plxna2, Pmepa1, Ppm1f,
Ppp2r5c, Ptar1, Ptch1, Purb, Qser1, R3hdm1, Rac1, Ralgapa1, Ralgapb, Rap2a, Rapgef2, Rbsn, Rrm2b, Sdcbp, Sdf4, Selenot, Sema4c, Senp5, Sertad2, Sike1, Skic3, Slc33a1, Slc39a9, Snx13, Snx19,
Sos2, Sox18, Sox7, Spin4, Spop, Spopl, Ssr1, Ssr3, Stx7, Stxbp5, Tax1bp1, Tbl2, Tcea1, Tgfbrap1, Tlk1, Tm9sf2, Tmed7, Tmem170b, Tmx1, Tnks, Tnpo2, Trappc10, Trappc8, Trip11, Tulp4,
Ube2j1, Ube2v2, Ube3a, Ube3c, Ubr5, Usp45, Usp9x, Vezf1, Vps13a, Wasf1, Wdr26, Wnk1, Xiap, Xpot, Ythdf3, Zdhhc21, Zdhhc5, Zeb2, Zfp24, Zkscan8

Down-regulated or lower (181):
Acp4, Acp7, Acsm4, Adad2, Adam2, Adgrv1, Arid3c, Atp13a4, Avpr1b, Best2, Bpifc, Bsx, Btn1a1, Cbln2, Ccdc187, Cdx2, Cfap58, Cfap65, Cirop, Clk1, Clk4, Cnpy1, Cpa6, Crhr1, Dbx1,
Ddi2, Doc2a, Dpep3, Dppa4, Drc11l, Dytn, Egr4, Elf5, Emx1, Erich5, Erich6, Evx2, Fam181a, Fezf2, Flg, Foxb1, Foxl2, Foxn4, Gabra2, Gadl1, Gata5, Ghrhr, Glipr1l2, Grep1, Grhl2,
Grin2a, Grk1, Grm2, Grm5, Gstt4, Hoxb1, Hoxc12, Hoxc13, Igf2bp1, Il36rn, Il6, Inava, Iqcf3, Ism2, Kcne1, Kcnk15, Klhdc7b, Klhl1, Klk4, Klk5, Kpna7, Krt12, Krt2, Krt24, Krt39,
Krt73, Krt82, Lhx5, Lrfn5, Lrrc43, Lypd3, Mcidas, Mei1, Metap1d, Miox, Mixl1, Mlana, Mpg, Mpp4, Mrgprd, Mroh2b, Mroh5, Myo15b, Myo3a, Naa11, Nanos2, Neu4, Neurod2, Nhlh1, Nkx2-1,
Nkx2-2, Nkx2-5, Npas2, Onecut3, Or10s1, Or10x1, Or4d6, Or4p4, Or4q3, Or5au1, Otol1, Otp, Otx2, Ovol1, Padi6, Patl2, Pax2, Pax4, Pax6, Plekhg4, Pnliprp1, Pou4f2, Pou5f1, Pou6f2, Prokr2,
Prph2, Prrt1b, Prss33, Psca, Ptx4, Pxt1, Rbbp8nl, Rbp3, Rnf222, Rsph6a, Rsrp1, Sall3, Shh, Six3, Slc13a1, Slc26a9, Slc28a1, Slc2a7, Slc39a5, Slc44a4, Slc5a1, Slc5a9, Slurp1, Smim23, Sox21,
Sp8, Spaca4, Spag16, Spag17, Spata21, Spdef, Spmap2, Spocd1, Srsf5, Sstr5, Tcl1, Tfap2c, Tgm6, Tle7, Tmem217, Tmem235, Tmem89, Trim50, Trmt9b, Ttc14, Ttc24, Ttll10, Uncx, Ush2a, Veph1,
Vrtn, Vwa2, Zic3, Zic4, Znrf4, Zp3
